Organism: Homo sapiens
Source: Harmonizome dataset CM4AI KOLF21J CRISPRi Gene Perturbation Atlas
Set type: gene perturbation
Association: gene-gene perturbation associations by differential expression of gene A following perturbation of gene B
Measurement: gene expression by RNA-seq

Increased expression (258):
SLC9C2, OR2B6, OTOP3, GMFG, AGBL4, ARL13A, ISL2, LGI1, WFDC8, CD69, CNTFR, CSMD3, KLK14, COL17A1, CD34, OLFM4, DND1, TGM3, IAPP, LRRC24, ADRA2A, APOA1, IFT70A, ALOX15, LRRIQ3,
HLA-DMB, SEL1L2, HES2, SERPINA11, SLC23A3, PCDHB7, SLFN11, CARD18, IL5RA, LILRB3, SLC15A5, OR2AG1, PRSS41, SPINK6, GJA9, LRRC55, APLN, BLK, PRR29, ABCA6, FAM9C, FGF6, OTOL1, CCDC87, KRTAP4-9,
GPR78, RBP3, FAM181B, CHRNB3, ADGB, PSCA, CELA1, CD68, CPB2, SPDYE11, LONRF3, TMEM121, HEPHL1, F7, ERLN, GNGT2, ELFN2, RAG2, MCHR1, ROPN1L, AANAT, CNNM2, HTRA4, LMNTD1, MIOX,
STING1, PLAAT3, TEX53, SMIM32, LITAFD, FAM246C, GSG1L2, PEAK3, GSTT4, VXN, AJM1, GUCY1A1, SPATA25, SPATA22, KHDC1L, IL5, TACSTD2, LRIT3, COL1A1, ZSWIM2, OR7C1, FAM43A, PCDHB11, HDC, KLF14,
MIP, KLRF1, C15orf62, ARL14EPL, TRPA1, SYT15, DLK2, NPIPB7, SAA2, C7orf57, PCK1, CFAP45, P2RY2, FNDC8, SULT2A1, NIPAL4, TREH, NPBWR1, TTC9B, PCDHGA2, URAD, MCCD1, DSC1, BPIFB1, KLHL41,
ANKRD60, CH25H, IL36R, EDN2, NLRC4, THTPA, KCNS1, BTNL3, AQP7, VNN2, MS4A7, IL1A, TYR, PCDHAC2, PCDH20, DKK1, CNGB1, SMPD1, TEX26, STRC, GOLGA8T, LYPD5, SYNGR4, ACSBG2, TEKT1,
SLC22A24, KLK11, EPGN, TTC16, FBXL22, ASTL, HLA-DQA1, ITGB3, LY6G6C, CABP5, CYBB, CEACAM20, HSPB7, TRPM8, LAMP3, RNF222, NPAS4, TCN1, STMND1, POTEE, NXF3, ADIRF, ANGPTL5, CMPK2, SNTN,
DCST1, FOXP3, OR6B1, BIN2, SLFN12L, A1CF, ATP6V0D2, CGA, LOXL4, STOML3, ARK2N, HMGCL, IL17RC, KCNK10, CAPRIN2, SLC25A43, TMEM121B, ARHGEF6, GPR179, ZNF583, HAUS2, C2orf42, EFCAB6, ZNF592, MADCAM1,
KLF3, GRB2, CCDC3, KRT7, PRORP, ITK, C1orf105, EMC2, PCDHGC3, STEAP1B, CETN2, NDRG2, DSTYK, MAPK7, RNF212, IMPG1, TOE1, IL12A, GAS6, EMID1, TMEM11, PARP16, PITPNM3, RANBP9, SP4,
SLC9D1, CAVIN3, FAM111A, DLG3, TTC31, RASGRP2, FLT3, RGL3, PEMT, SNU13, CINP, DERA, CRB2, PAK1, KCNH8, SNAPC2, LSM7, ZNF700, VKORC1, MRTFB, APOE, C6orf163, HDHD3, KCTD19, IFI35,
PDE1B, MRPL15, WWP2, LYRM4, PTCD3, SSR2, ASPHD2, RAD51

Decreased expression (101):
- CCDC78 (coiled-coil domain containing 78)
- IL11 (interleukin 11)
- LONRF2 (LON peptidase N-terminal domain and ring finger 2)
- SPDYE6 (speedy/RINGO cell cycle regulator family member E6)
- RPS29 (ribosomal protein S29)
- C11orf16 (chromosome 11 open reading frame 16)
- TAS2R31 (taste 2 receptor member 31)
- ASPA (aspartoacylase)
- SPX (spexin hormone)
- EPX (eosinophil peroxidase)
- EPO (erythropoietin)
- MT1M (metallothionein 1M)
- MEIG1 (meiosis/spermiogenesis associated 1)
- ANKRD2 (ankyrin repeat domain 2)
- ADAM21 (ADAM metallopeptidase domain 21)
- LPO (lactoperoxidase)
- ANKS4B (ankyrin repeat and sterile alpha motif domain containing 4B)
- PCDHA13 (protocadherin alpha 13)
- YPEL4 (yippee like 4)
- BHLHA15 (basic helix-loop-helix family member a15)
- CFAP99 (cilia and flagella associated protein 99)
- ALOX12B (arachidonate 12-lipoxygenase, 12R type)
- CALCA (calcitonin related polypeptide alpha)
- ITGA11 (integrin subunit alpha 11)
- ARL5C (ARF like GTPase 5C)
- OR9H1 (olfactory receptor family 9 subfamily H member 1 (gene/pseudogene))
- ENKUR (enkurin, TRPC channel interacting protein)
- TMEM184B (transmembrane protein 184B)
- COL12A1 (collagen type XII alpha 1 chain)
- KCNG1 (potassium voltage-gated channel modifier subfamily G member 1)
- CRYAB (crystallin alpha B)
- GATM (glycine amidinotransferase)
- ITGAV (integrin subunit alpha V)
- RABL2B (RAB, member of RAS oncogene family like 2B)
- TMEM245 (transmembrane protein 245)
- SCHIP1 (schwannomin interacting protein 1)
- SEMA4C (semaphorin 4C)
- SMIM19 (small integral membrane protein 19)
- RPS16 (ribosomal protein S16)
- ZBED8L (ZBED8 like)
- ETV6 (ETS variant transcription factor 6)
- TMEM63C (transmembrane protein 63C)
- FAM50B (family with sequence similarity 50 member B)
- PPM1H (protein phosphatase, Mg2+/Mn2+ dependent 1H)
- SPICE1 (spindle and centriole associated protein 1)
- IRX3 (iroquois homeobox 3)
- HHIPL1 (HHIP like 1)
- MSRA (methionine sulfoxide reductase A)
- EPHA3 (EPH receptor A3)
- SAMD10 (sterile alpha motif domain containing 10)
- CPM (carboxypeptidase M)
- ISM1 (isthmin 1)
- KPNB1 (karyopherin subunit beta 1)
- GRIP1 (glutamate receptor interacting protein 1)
- ZNF816 (zinc finger protein 816)
- RAB37 (RAB37, member RAS oncogene family)
- ATP2A1 (ATPase sarcoplasmic/endoplasmic reticulum Ca2+ transporting 1)
- CLSPN (claspin)
- CYP1B1 (cytochrome P450 family 1 subfamily B member 1)
- RIMKLA (ribosomal modification protein rimK like family member A)
- EEF1G (eukaryotic translation elongation factor 1 gamma)
- ACOXL (acyl-CoA oxidase like)
- KCNIP2 (potassium voltage-gated channel interacting protein 2)
- CENPE (centromere protein E)
- BCL6B (BCL6B transcription repressor)
- NCR3LG1 (natural killer cell cytotoxicity receptor 3 ligand 1)
- FCHSD1 (FCH and double SH3 domains 1)
- JAM2 (junctional adhesion molecule 2)
- PCDH7 (protocadherin 7)
- CLCN4 (Cl-/H+ antiporter 4)
- MAP10 (microtubule associated protein 10)
- MYO15B (myosin XVB)
- SNRPE (small nuclear ribonucleoprotein polypeptide E)
- TMEM231 (transmembrane protein 231)
- ZNF221 (zinc finger protein 221)
- C11orf71 (chromosome 11 open reading frame 71)
- ST3GAL5 (ST3 beta-galactoside alpha-2,3-sialyltransferase 5)
- MYCN (MYCN proto-oncogene, bHLH transcription factor)
- TFRC (transferrin receptor)
- PNRC1 (proline rich nuclear receptor coactivator 1)
- CDK12 (cyclin dependent kinase 12)
- PPFIBP1 (PPFIB scaffold protein 1)
- SOX3 (SRY-box transcription factor 3)
- SERPINI2 (serpin family I member 2)
- PDE1A (phosphodiesterase 1A)
- FAM53A (family with sequence similarity 53 member A)
- HARS2 (histidyl-tRNA synthetase 2, mitochondrial)
- NDUFV1 (NADH:ubiquinone oxidoreductase core subunit V1)
- TMC4 (transmembrane channel like 4)
- TNNC2 (troponin C2, fast skeletal type)
- ATP6AP2 (ATPase H+ transporting accessory protein 2)
- F2RL1 (F2R like trypsin receptor 1)
- RETREG1 (reticulophagy regulator 1)
- GCNT4 (glucosaminyl (N-acetyl) transferase 4)
- GDPGP1 (GDP-D-glucose phosphorylase 1)
- BNC2 (basonuclin zinc finger protein 2)
- UST (uronyl 2-sulfotransferase)
- RACGAP1 (Rac GTPase activating protein 1)
- TSPAN10 (tetraspanin 10)
- IL6R (interleukin 6 receptor)
- CENPW (centromere protein W)

Gene set: PRDM7
